Set: Mdm2 Mdm4 Vulnerabilities Rhabdoid GSE124508 1
Species: Homo sapiens
Database: Enrichr library RNAseq Automatic GEO Signatures Human
Study: GSE124508
Set type: genes differentially expressed between conditions of a GEO RNA-seq study

Up-regulated or higher (250):
VWCE, CACNG1, BCL2L1, DUX4, SESN1, MRI1, PLCXD2, SSU72L1, RGMA, SFN, GRN, TAF3, CT476828.5, ITIH5, RHOB, TAX1BP3, CDC50A, LRP10, DSC3, PROCR, DERA, TRIM43, ADARB1, SORCS2, HES2,
YPEL3, PPP1R14C, EPPK1, HAS3, DQX1, SPATA18, RRAD, RP11-295K3.1, TM7SF2, SLC6A10P, AGPAT2, GRHL3, RBM38, TP53I3, NEURL2, ZNF296, ARC, NFKBIA, TINCR, PRKX, AC007325.2, MAMDC4, ALK, PLEKHG5, GRIP2,
CCDC13, TMEM52, NOTCH1, CYGB, TAB3, DUX4L23, MAST4, KLLN, NINJ1, PLK2, KISS1R, PPM1A, RP11-611O2.3, AC136616.1, TRIAP1, FBXO22, BBC3, SULF2, GRIN3B, TMEM14C, PGF, PRODH, ZNF219, APOBEC3C, PRKAB1,
CAPN1, CES2, IKBIP, KLRG2, DRAXIN, CT476828.21, ANKRA2, PLXNB3, RRM2B, ESPN, RP11-358N4.6, PHPT1, TRIM3, METRNL, EI24, KANK3, CFAP74, RHBDF2, DNAI3, DUX4L20, BTG2, DUX4L24, PARD6G, BIK, PLK3,
MTNAP1, DRAM1, APAF1, SPATA25, SMAD7, MDM2, COQ8A, PDE4C, FAS, CDH3, FDXR, IER5, COG1, RAB40C, CCL3, SCRIB, RP5-1063M23.3, RABGGTA, ZNF705A, ZMAT3, HM190170.1, EPHA2, AREG, AHNAK2, NECTIN1,
SPINT2, FEZ1, SAC3D1, MEGF6, ANXA4, LRATD2, ZFP90, PLCD1, SDC1, RPL23AP82, MUC6, HSPA4L, PLXNB1, DPYSL4, ANK1, SUSD6, CYP4F3, TMEM63B, TTYH3, CELF2, KCNA7, GABRD, DOCK8, EFNB1, MLF2,
INPP5D, GAS7, E2F7, C4A, RFNG, CDH24, NSG1, RP11-554D14.4, ARHGAP27, CEP170B, SNCB, SNAP47, PRKCZ, CLCA2, C4B, TNNT3, CMBL, TNFRSF14, SACK1H, SLC35E3, ADAMTS7, LYNX1, USP9X, ACTA2, LEUTX,
AGBL5, RGS16, MICALL2, ELL2, INKA2, POU3F1, PCNA, HHATL, IGFBP4, PRAMEF8, PRAMEF36P, FBXW7, RP11-88I21.1, CSF1, TAP1, C22orf23, VCF1, SLC4A11, RP11-7F17.1, OTOF, SRSF8, LPIN3, GBE1, DDR1, CYFIP2,
DUSP5, POU2F2, AGRN, NECTIN4, PNP, SMIM10L2A, STK11, NADSYN1, ANO9, IL4R, ARAP1, ARFGAP1, GPC1, DUX4L22, RPS6KA1, CRACDL, XPC, CT476828.20, RFK, TANC1, SLC34A2, HRAS, TP53I11, MYO6, CDKN1A,
RFPL4B, CSPG4, KCNN4, RAP2B, DIPK1B, POLH, ITGA3, PIDD1, MMP14, ZNF561, CASTOR3P, PHLDA3, CYSRT1, WWP1, TRAF4, BLCAP, TNFSF9, EPS8L2, PANK1, IP6K3, MIB2, PLTP, PRAMEF13, MUC2, KPNA1

Down-regulated or lower (250):
AUNIP, SGO1, WDHD1, PLAGL2, KIF22, CDK5RAP2, TUBGCP3, SYNE3, SPAG5, SCMH1, TRAIP, ARHGEF2, CHEK1, PAICS, SLC43A1, ZNF367, NIBAN1, AKR1B1, HES7, RAB27A, PTGFR, FANCI, PFN2, ECT2, GINS3,
SPC24, CDCA8, ATAD2, ESPL1, HACD2, SERPINB6, NASP, KNTC1, C5orf34, ZWINT, CEP128, POLQ, ATCAY, SEPHS1, CENPU, KIF14, MDC1, HSD17B11, WDR76, CHD4, GPR157, GINS2, E2F1, TSEN15, EPB41L2,
STC2, LIN28B, HMGB2, CHTF18, RAD18, NCAPD3, MCM8, TMEM268, CDCA5, ANP32E, SKA3, NRGN, KRT86, CDC42EP1, BIRC5, SPC25, ANLN, NEDD1, WARS1, TPX2, PRC1, BARD1, DDX11, RRM2, ORC1,
DEPDC1B, MCM10, POLD3, NUSAP1, PIGK, ZWILCH, CIP2A, TXNDC12, POU6F1, ARHGAP11A, VSIG10, PIMREG, EXO1, SLC30A6, DDIAS, BLM, ESCO2, MELK, CDC45, SEPTIN6, MAMSTR, FBXO43, CEBPD, PHF19, CENPO,
NCAPG2, SIAH1, MCM7, TIFA, CCDC150, AC011043.1, ZNF730, PTPDC1, H2AX, RNASEH2A, RAD51AP1, PTCH1, SASS6, PLCXD1, USP13, BCL2L12, TACC3, KIFC1, THBS3, GLI1, CENPQ, SMC2, POGLUT3, MCM2, RACGAP1,
BRCA1, TLCD2, TOP2A, NFIX, TK1, SHCBP1, CDKN2C, ODF2, CYP2R1, KCTD15, HNF4A, POLD2, FOXM1, FANCD2, MYBL2, HJURP, CKS1B, BRSK1, FAM13A, NEIL3, BRIP1, ASF1B, RCOR2, C4orf46, KIF18B,
NEMP1, INHBE, KIF24, HAUS4, PCOLCE, PTPN9, ARHGAP19, ZNF90, MUC1, TICRR, ZNF726, KIF15, TTK, PRPSAP1, PMS2, ZBED3, CKAP2L, PEG10, MTFR2, NCAPH, MIS18A, MKI67, POLD1, MCM3, ZNF492,
POLE, PLK4, CENPK, C18orf54, ALDH3B1, NSD3, CIT, NPW, SUV39H1, DPYSL2, USP1, TIMELESS, ZGRF1, CCDC138, BUB1B, CNTNAP1, KIF11, ITPR1, HLCS, STMN1, PKD1, DSN1, KLHDC7B, PSIP1, ARHGAP11B,
ACAA2, CBX5, EME1, CPAP, MND1, DBF4B, ERCC6L, MTBP, DCLRE1A, LRR1, E2F8, KNL1, RFX2, ORM1, CLSPN, ERLIN1, ORC6, CDK1, E2F2, DTL, CHAF1A, CDCA7L, IL20RB, SAPCD2, PALM3,
RAD51, LMNB1, TTYH1, VRK1, UBE2T, PRIM1, TMPO, RFC4, H1-10, EPOP, CNTRL, SHMT1, NCAPD2, CDC25A, RP11-146B14.1, FANCA, MCM6, DNA2, MAD2L1, MCM5, FBXO5, PBK, GSN, CENPH, HELLS
